Organism: Mus musculus
Source: Enrichr library RNAseq Automatic GEO Signatures Mouse
Set type: genes differentially expressed between conditions of a GEO RNA-seq study

Up-regulated or higher (250):
6820431F20Rik, 9930111J21Rik2, Abce1, Abi1, Acsl4, Adam10, Ahcyl2, Aim2, Akap11, Alcam, Ank, Ankrd10, Anxa5, Apbb1ip, Arhgap5, Arid3b, Asap1, Asap2, Atic, Atp10a, Atp10d, Atp11c, Atp8b4, Atxn3, B4galt1,
Bbc3, BC035044, BC049352, Bcl2a1b, Bid, Bltp3b, Bnip3l, C920009B18Rik, Camk1d, Casd1, Casp2, Cav2, Cblb, Ccdc88a, Ccl22, Cd180, Cd1d1, Cd226, Cd2ap, Cd44, Cd80, Celf2, Chm, Cldn1, Clec12a,
Clec1a, Clec9a, Clint1, Cmpk1, Cnot6l, Cnr2, Csgalnact2, Csprs, Cstf2, Ctnnd1, Ctsc, Cysltr1, Dcp2, Ddx21, Denr, Dhx33, Dnajb14, Dock2, Dock4, Dock5, Eif2a, Eif2s1, Eif3e, Eif4e, Elf1,
Epm2aip1, Exoc2, Extl3, F2r, Fam199x, Fancl, Ffar4, Fhip1b, Fndc3a, Foxo3, Fubp1, Galc, Gas2l3, Glcci1, Gm21092, Golim4, Gpr65, Grap, Gsap, Gtf2a1, Gtpbp4, Hacd3, Havcr2, Hepacam2, Hltf,
Cpd, Hps3, Hsd17b11, Ids, Ifit1bl1, Ifit2, Ifit3, Ifnlr1, Il12b, Inip, Ipo5, Ipo7, Iqgap2, Itga4, Itgav, Itpripl2, Ivns1abp, Jmy, Kbtbd7, Klhl24, Klhl5, Klhl6, Krr1, Larp4, Lmo4,
Lnpep, Lpin2, Lrif1, Lrrc1, Lrrk2, Lztfl1, Macc1, Man1a, Map4k5, Mapk14, Mga, Mims1, Mob1b, Mpzl2, Ms4a1, Msrb3, Mtdh, Mtm1, Mtmr1, Mtpn, Mx1, Myb, Mycl, Naa50, Nabp1,
Nadk, Ncoa7, Nebl, Nedd4, Myc, Nol8, Nol9, Nsmaf, Otud4, Patj, Pbxip1, Pde3b, Pinx1, Plagl1, Plpp1, Ppp4r2, Ppt2, Prkd3, Ptafr, Ptbp2, Pten, Pygo2, Rab11fip4, Rab32, Rasgrp3,
Rbpj, Reep3, Rexo4, Rgs2, Rhbdd2, Riox1, Rnase6, Rnd3, Rpe, Rptor, Rsl24d1, Samd9l, Scarb2, Sema6d, Sestd1, Setdb2, Sgms1, Sgpp1, Slc20a1, Slc25a12, Slc25a33, Slc35a3, Slc46a3, Slc4a7, Smap2,
Sms, Soat1, Specc1l, Srsf1, Srsf10, St13, Stap1, Stim2, Styx-ps, Sulf2, Syncrip, Syne1, Sypl1, Tasl2, Tasor2, Tent5a, Tes, Tgfbr1, Thg1l, Tle1, Tlr4, Tmem64, Tmem70, Tmtc3, Trim12a,
Trp53, Tsr1, Ttc14, Ttc3, Uba6, Ube2q2, Ube2w, Ube3a, Uri1, Usp18, Usp31, Vkorc1l1, Vps13a, Vps26b, Vrk2, Wdr43, Wdr75, Wipf1, Xcr1, Xiap, Zdhhc13, Zfp84, Zfp958, Znf41-ps, Zxdb

Down-regulated or lower (250):
1110032F04Rik, Abcc4, Ablim1, Abtb2, Acadm, Adora2a, Adpgk, Adprm, Ahcy, Amer2, Angptl2, Ank2, Arhgap22, Arhgef10, Arid5a, Arid5b, Asph, Atp13a2, Atp2b4, Atp6v0a1, Atp7a, AW822252, Batf, Batf3, Bcl2l11,
Bcl3, Bco2, Bin2, Btla, Ca13, Camk2b, Casp1, Casp4, Casr, Ccnd3, Ccr5, Cd244a, Cd274, Cdh17, Cebpb, Cenpa, Chd7, Chst11, Cish, Clic4, Clip2, Cltb, Cmtm6, Cnn3, Crtc3,
Ctnnd2, Ctss, Cux1, Cxcr5, Ddx11, Dgka, Hrh2, Dock9, Dram1, Dst, Dusp2, Ears2, Egf, Emilin2, Eng, Esyt1, Fabp5, Fcgrt, Fgr, Flot1, Flrt3, Foxp4, Frmd6, Fut2b, Fyn,
Gadd45b, Gadd45g, Gatm, Gem, Ggta1, GM10800, Gm17641, Gnptab, Gpr146, Gpr183, Gpr35, Gramd1a, Grina, Hax1, Hip1, Hivep2, Hpcal4, Hsd17b10, Ier2, Ier3, Ier5, Ier5l, Ifi205, Ifi30, Ifitm1,
Ifitm2, Ifitm3, Igf2bp2, Igfbp6, Il18, Il18r1, Il18rap, Il1b, Il1rn, Il21r, Il4ra, Il6, Iqsec2, Irf1, Irf2bpl, Ist1, Itgb3, Jak3, Jun, Junb, Kdm5c, Kif1a, Kif21b, Sco1, Lefty1,
Lgr4, Lifr, Litaf, Lpp, Ly6a, Mab21l3, Map3k14, Mapk13, Med29, Hgf, Mkrn1, Mmp14, Mrpl52, Ms4a6d, Mt1, Mt2, Mxd1, Myd88, Mylip, Mylk, Myo1g, Ndufab1, Ndufb11, Neb, Nfil3,
Nt5c1a, Ocln, Ocstamp, Paf1, Pdcd1lg2, Pdzk1ip1, Pfkp, Pik3cg, Pirb, Piwil2, Pkm, Plekhg2, Plet1, Pnkd, Ppm1j, Ptcd2, Ptger2, Ptpn1, Ptpn2, Pts, Rab31, Ralgps1, Rap1gap2, Rara, Rasip1,
Relt, Rgs12, Rhoc, Ric1, Ripor3, Rnasel, Rnd1, Zfp36, Rnf149, Rnf225, Rrad, Samhd1, Satb1, Sbno2, Scnn1a, Sdc4, Sell, Sema6b, Septin3, Serpinb1a, Shb, Siglecg, Sipa1l1, Sipa1l2, Slamf1,
Slc25a20, Slc25a42, Slc2a1, Slc39a14, Slc44a2, Slc4a11, Smc1a, Soat2, Socs1, Socs3, Sorl1, Sphk1, Spred3, St6galnac6, Stard10, Stat3, Sting1, Stk38l, Sub1, Suox, Sv2c, Tafa3, Tead3, Tgfbi, Tigit,
Timp1, Tle3, Tlr13, Tm4sf5, Tmem120b, Tmem214, Tmem63a, Tnfrsf14, Tnfrsf1a, Tnfrsf8, Tnfsf14, Tnfsf9, Tnip2, Treml2, Ttyh3, Tuba1a, Ube2h, Uck2, Vdr, Washc1, Zc3h12d, Zcchc24, Zdhhc23, Zfp609, Zfp821

Gene list: Marginal Cd8Alpha Listeria Monocytogenes GSE124771 1
Study: GSE124771
